Organism: Homo sapiens
Source: Harmonizome dataset LINCS L1000 CMAP Chemical Perturbation Consensus Signatures
Set type: small molecule perturbation
Association: gene-small molecule associations by differential expression of gene following small molecule perturbation
Measurement: gene expression by L1000 assay

Increased expression (218):
LYRM1, ANGPTL2, SOD2, PITX2, COMMD8, FPR1, RNF13, LAMTOR3, ADD3, RNF170, PPIA, NDN, CHD9, GALNT1, TWF1, FNTA, COX11, MTSS1, ATF1, PPP1R11, DNAJC24, RPS18, ADAMTS2, MAGEH1, CRIPT,
RPL23A, PTP4A3, RPS23, RAB29, SREK1IP1, MMP12, SOCS5, LY96, CRTAP, LYRM9, CLDN5, HES1, FAM32A, CXCL8, PFDN5, FAIM, TMEM106B, SLC10A3, HAS1, HFE, SSX1, RPL23AP7, IL1B, RAB33A, FAM50B,
IL7, TRIT1, CD58, PDCL, MAN1A2, RPAP3, FEZ2, PFDN4, YPEL5, LMBRD1, RRAGD, QTMAN, NDUFB5, RAB31, DYNC1I1, GNG11, CAT, PRPSAP2, COX7A2L, MAP3K7, MOSPD2, ZNF467, RAB28, CERK, SNX7,
C1orf54, ZNF423, ENOX2, PHF1, TAGLN, WFDC1, SVIL, CLIC2, S100A13, OARD1, SNX2, ANAPC13, TRMT5, PDIA2, KIAA0586, HCCS, SNAPC1, HIF1A, BDH2, RPS7, LIN7C, TBC1D19, PSMD7, MAPK6, IGSF6,
B4GALT4, HAND1, FBN1, CRTC1, CDKN1C, ETFB, GYG1, STX18, MAP2K6, CEP63, COMMD3, JUND, DLK1, ERGIC2, ABI1, TXNL1, CNN1, SLC2A6, KLHL27, MAD2L1, FERMT2, CCL11, DUSP22, DICER1, RALGDS,
PBK, MYLK, DIMT1, IL4R, PLTP, RPS15A, LHPP, BCAS2, TMBIM4, CTDSP2, MYL9, ATRAID, HMGCR, CCNC, PRKCQ, CCN6, RPL32, C1D, ST20, NUP54, TNFRSF14, TMEM168, RPL9, RECQL, SMYD2,
ERAP1, PARL, RPS24, ZNF292, RPL37A, SPAG7, PLPP3, TMEM231, DOK4, MARCKS, ST18, SLC8A2, CERT1, HMGN4, BTN3A1, ABAT, FAM3A, PENK, MTHFR, GPN3, VBP1, PFN2, MANSC1, MOG, ADAM9,
UBA2, GNG10, ECT2, NDUFA5, SLC26A2, DES, ATP5PB, VEZF1, VPS13C, RYBP, GOLGA7, CLEC2B, TEAD1, ENTPD1, CHKB, ERO1A, GATC, CREBL2, EVI2A, CCL13, RBM48, PAFAH1B1, SOBP, COX7A2, NDUFB7,
ENPP2, SNX3, TMOD1, SEC23A, CXCL2, TMEM260, TCEAL1, RFK, NRAS, PEX14, ANAPC10, DUSP6, UFL1, GRAMD4, CDYL, C3AR1, WFDC8, IREB2

Decreased expression (250):
BTBD18, EXT1, MCM3AP, CCT3, CDT1, IL3, APLP2, NME1, PRPF3, OR2J3, LINC03124, TUBG1, ZNF208, SNRPD3, NF2, USP18, SLC7A1, NPHP1, OAS3, TCP1, ALOX15B, PDZK1, AZGP1, SPTBN5, C1orf35,
RPS2, RIGI, SLC26A6, NT5DC3, TRAF2, PSME3, BMP7, ZNF337, CDK5RAP1, GSPT1, ERCC3, CDKL5, HBS1L, ALDH3B2, ARIH2, COASY, GLOD4, SMARCA4, NUP188, RPAP1, DIAPH1, DNMT3B, BCAN, TYK2, KIAA1549L,
PRPF8, PARD3, CSNK2A1, SMG5, RNPEP, MTNR1A, IKZF3, PATJ, SRM, ITGB5, GNAS, PSMD1, ADAR, ARHGEF26, IFNA10, FAT1, CHIA, FEZ1, KCNB1, BMPR2, EPHB4, TCOF1, MYO3A, CKAP5, CEP250,
SLC25A23, SEC14L1P1, CFAP44, PI15, MX1, DUS1L, PARP11, SUPT16H, CCT8, GRM7, GALR1, MBOAT7, FOXH1, HERC5, TSBP1, LARP1, RNF10, CLDN14, RECQL4, ENO1, SLC5A4, RBCK1, CELF1, BECN1, MCM3,
SLC25A42, TRIP12, LOC202181, GPR143, BTNL2, SFMBT1, LGALS13, TRIM5, PTPRT, BRWD1, KCNJ10, EBNA1BP2, CHAF1A, NPBWR2, IFNA1, USP12P1, CA2, IFI27, RAD54L2, ZBTB33, OXTR, TIMM22, NOP56, AATF, CELSR3,
SPECC1L, CSH1, FARP2, THAP4, KNL1, NCAPD3, NPLOC4, SUPT5H, SH2D2A, MMP28, PFDN2, PON3, ANAPC1, NUP98, USP4, KDM4A, COPG1, HNRNPAB, CERS2, SNF8, HMGXB3, MAP3K9, PSME4, FLT3, PTTG2,
GEMIN4, PASK, HMGA1, OAS2, MDC1, TEX12, RPN2, KRTAP2-4, POLM, CLK2, NUTF2, CLDN6, SRRT, CABIN1, GRM5, LTBP1, SCAF4, CNNM4, CST5, ZFP2, CGB3, IL9, ARHGEF10, SLC1A1, NOX3,
GSC2, KMT2A, IFIH1, DAG1, ZNF41, PKD1P1, JPT2, PRKDC, WNT3, GRIA1, AP3B2, IL23A, OASL, COPS7B, APEH, CNDP2, LINC00588, HNRNPU, NDC1, CYP2U1, CTNNBL1, ACAD8, NDUFAF3, HNRNPA2B1, CLN6,
BLMH, ZNF629, TAF1D, CHRNE, GCM2, JAK1, HK1, SMARCC1, GHRH, PRDX6, LRP2, MBD1, ITGA3, CD37, STYK1, SYBU, AHSA1, PTTG1IP, WNK1, IFIT2, COL19A1, ASCL3, GDF9, DLG3, SCTR,
POM121L2, IMPDH2, FOXJ3, RPS6KA6, GPC1, MMP27, DHX9, OR7C1, HSD17B1, FCN2, CHD1L, XAF1, TARS1, INCENP, P4HB, PVT1, DGKE, CTPS2, ACSBG1, RCVRN, ELOVL2, GPER1, CD81, NRDE2, SH3BP4

Gene list: BRD-K91022335
